Set: BRD-K00317371_-666_MCF7_24.0_h_10.0_um
Species: Homo sapiens
Database: Harmonizome dataset LINCS L1000 CMAP Signatures of Differentially Expressed Genes for Small Molecules
Set type: small molecule perturbation
Association: gene-small molecule associations by differential expression of gene following small molecule perturbation
Measurement: gene expression by L1000 assay

Increased expression (173):
1060P11.3 ABHD4 ADO AIF1 AK2 AKR1B1 ALDH1A3 ANGPTL2 ANOS1 ANXA4 AP3D1 AQP3 ARG2 ARL4C ATF3 BCAM CALD1 CASP10 CAV1 CAVIN1 CCL18 CCL5 CCND2 CCND3 CD163
CD74 CDKN1A CHMP4A CKB CLC CLEC2B CLGN CLTB COL10A1 COL11A1 COL5A2 COL6A1 COL6A2 COL9A2 COTL1 CPE CTSK CTSL CXADR CXCL10 CXCL8 CXCL9 CYBRD1 DEGS1 DKK3
DPYSL3 DRAP1 EIF1AY EIF3I EMP3 EPAS1 EPHX1 ETS2 FABP4 FCER1G FCGR2C FGFR3 FOSB FOSL1 FST FSTL1 FTH1 GADD45A GADD45B GBP1 GDI1 GJA1 GNG11 GPC4 GPX1
GPX3 GUK1 H2BC21 HBEGF HLA-A HLA-B HLA-C HLA-DQA1 HLA-F HLA-G ID1 ID2 IDO1 IFT25 IGFBP2 IGFBP3 IGFBP7 INSM1 ITGA3 ITGB5 JAG1 KCNS3 KCTD5 KDR KRT17
LAMP3 LIMCH1 LRRC15 LUM MAF MAGEA3 MAP1B MICAL2 MIR22HG MMP12 MMP24 MSN MT1F MXRA5 NBL1 NDRG1 NELL2 NIBAN1 NMU NT5E OLFM4 OLFML2A P4HTM PCK1 PDLIM1
PDLIM2 PDLIM7 PDZK1IP1 PEA15 PHLDA2 PLAU PLS3 PLVAP PMAIP1 POMGNT1 PRUNE2 PSMB9 PTGER4 PTP4A3 PYCARD RGCC SAT1 SCG2 SCPEP1 SDC3 SERPINE2 SERPINF1 SESN1 SHMT2 SLC6A8
SLC7A5 SNAI2 STXBP2 TAX1BP3 TENT5A TFPI2 TGFA TGFB1I1 TGFBI THBS2 THY1 TIMP3 TMEM158 TMEM45A TNFRSF12A TPSAB1 TPSB2 TUBA4A VAMP1 VEGFA VIM XCL1 ZDHHC11

Decreased expression (254):
TIPARP, MSH6, MPZL1, CEP350, MED13, TAB2, IFI44L, PLK4, TBL1XR1, PANK3, KCNK1, GATA3, RABGAP1, BCL2, DAPK1, UPF2, SLC26A2, METTL18, NET1, TASOR, DENND2D, SLC4A7, DCLRE1C, CASP8AP2, DHRS2,
MNAT1, TEX10, KIF11, GDI2, KLHL9, DKFZP586I1420, SIAH2, MEGF9, JARID2, MKI67, POLE2, BARD1, SELENOT, ZBTB1, B3GNT1, SLC5A3, CGRRF1, ATAD2, ST3GAL5, BCL6, PIK3R1, ZNF217, RNF111, SETX, VEZF1,
REV3L, USP6NL, KPNA2, ZC3H4, TMEM100, DNAJA1, CAPN6, NPEPPS, ARFGEF1, PEX11A, AURKA, SPDEF, HMGCR, DNAAF2, KANK1, PARP2, NRIP1, XBP1, FABP7, DCPH1, CCNA2, GREB1, FRYL, CDKN3, GABPB1,
TTK, TLE1, SLC15A2, ARID4B, MRPL15, TLK1, SERPINA3, PUM2, INSIG1, UCK2, MAPK6, CD58, NFIB, ST3GAL6, SCAF8, MCM10, SLC38A2, NOTCH2, PSRC1, KIN, ASXL2, BMPR1A, IPO7, HSPA8, MAP3K4,
PIK3C2B, PDS5A, IGF1R, PIAS1, SPTLC2, HILPDA, SCYL3, DAAM1, NOTCH2NLA, RAB14, RFC3, LMO2, MREG, DNAJB1, POGZ, ASPM, ALDH3B2, SMC4, IDI1, CHD1, PBK, PRP4K, DLGAP5, RAD54B, ZC3H13,
MIOS, CA12, HNRNPH1, GPATCH8, EIF4E, CDYL, TMEM135, SCD, LARP4B, CDC123, ASF1A, KDM5B, NPAT, MRTFB, YWHAE, ZMYND8, HTR2B, SCAMP1, ZNF148, DDX10, MYC, ELOVL6, VGLL4, TCF7L2, ITPR1,
PCLAF, DCK, FOXO3, MELK, SYPL1, UTP14C, SECISBP2L, PPFIBP2, PROM1, PSCA, NCK1, CKS2, RPP38, DKK1, KYNU, ADNP, KIF18A, WEE1, ECT2, TMPO, MTF2, TGIF1, SORL1, ENC1, TGFBR3,
CENPA, NEK7, MARCHF7, ARID1A, BAMBI, NMD3, PIK3R4, COIL, RMND1, ZNF292, TRIM33, YAF2, SETD5, ELOVL2, MGP, UGCG, SEPHS1, TIAM1, KLF6, CAPN7, TSPYL5, NCOA3, RBM7, CCNG2, ATP5F1C,
KIAA0232, HELLS, FA2H, TLK2, SLC19A2, C6orf62, BAZ1A, CDK7, ARHGAP12, NHERF1, CNOT4, ZMIZ1, ANKRD17, AKR1C2, SSBP2, FIRRM, TASOR2, ZBTB38, BLM, AKR1C1, DBF4, ZWILCH, CDK1, SLC2A10, TOP2A,
BUB1, DYRK1A, ATP13A3, AKR1C3, SLC25A13, OPN3, PATZ1, ZHX2, PDS5B, UBR5, WAPL, KIAA0485, TRPS1, FOXJ3, ODAM, EIF4B, CENPF, IRX5, SLC38A1, PLCB1, PTK2, ENSA, HOXC6, KMT2A, ESR1,
WAC, HOXC10, NCALD, TSC22D2
